# midecamycin-2026

Organism: Homo sapiens
Source: Harmonizome dataset CMAP Signatures of Differentially Expressed Genes for Small Molecules
Set type: small molecule perturbation
Association: gene-small molecule associations by differential expression of gene following small molecule perturbation
Measurement: gene expression by microarray

Increased expression (100):
A4GNT, ABCA11P, AGTPBP1, AKR1C1, ALDOB, AQP8, ARL4D, ATP6V1G1, BLTP1, BMP15, BNIP3, C2, CACYBP, CARTPT, CCS, CD58, CDK13, CEBPG, CES2, CHAC1, CIAPIN1, CLTA, COMT, CPNE7, CREBZF,
CXCR4, DDX31, DNAJC3, EDEM2, EHD1, EPHX1, ERG28, FANCA, FBXL15, FCHO1, GADD45B, GCAT, GCHFR, GDPD3, GPX2, HADHA, HDAC5, HTT, ITGB3, LARP7, LBP, LMCD1, MACO1, MAP2K5, MCC,
MEPCE, MOSPD2, MPHOSPH9, MPZL1, MZF1, N4BP1, NEDD4, OR2C1, OSGIN2, PCSK1N, PDCL, PDE8A, PDK3, PDZD7, PPIL2, PRAMEF11, PRKACA, PSME1, PTPRT, RPGR, SENP3, SH3BP2, SKIC8, SLC15A2, SLC4A2,
SOCS2, SOX4, SPECC1L, SRSF10, TBC1D4, TMBIM1, TMEM63A, TNK1, TP53BP2, TRA2A, TRABD, TRMT13, TRMT2B, TTC3, TUBA4A, UBE2A, UBE3A, ULK1, WDR19, WFS1, YIPF2, ZFHX4, ZMYND8, ZNF444, ZNF696

Decreased expression (99):
POLR2G, NACA4P, GTF3C3, TBPL1, ARPC5, POMP, GMIP, HMGB2, SUMO4, VDAC2, UTP11, FRG1, SNRPB2, RBMX, TMEM43, RANBP6, MAD2L1, PABPC3, SLC25A24, TM2D3, MFSD1, CTNNB1, APIP, MRPL40, CCP110,
TENT5A, GPI, PRMT1, PDCD6IP, NMI, RPL36, SRP9, RPL26, XPO1, XRCC5, IARS2, SNX5, GPN3, TBK1, RTRAF, SACS, LASP1, NAA50, GABARAP, EMP3, HNRNPAB, ZDHHC7, PSMA3, ATP5ME, CEPT1,
CSF2RB, UBE2E1, MTMR6, NDUFA3, MED17, SLC39A14, MTIF2, ZCCHC8, RPL34, PABPC1, PRPS2, HIRA, ARL6IP1, CDC45, GDE1, ECHDC1, PARK7, CDK2AP1, ODR4, MYL12B, AIFM1, CNOT7, BAZ1A, RSL24D1, SLC38A2,
CCDC59, HMGN3, NT5C2, NAE1, COMMD3, APEX1, TMBIM4, HPS5, CALM2, DCTPP1, PLEKHO2, FTH1P5, CBX3, LBR, ZWINT, FAF1, RPL30, PACSIN2, COMMD8, FAM111A, CTR9, FAR2, BAP1, DDX21
